# CDC123

Organism: Homo sapiens
Source: CM4AI KOLF21J CRISPRi Gene Perturbation Atlas, Harmonizome

Up-regulated genes (399):
ANGPTL2 TC2N YIPF1 ZFYVE26 DEXI ATP10D RNF44 ACAA1 LRRC40 RTL6 ZNF629 GCNA NR5A2 C2 LIPI RIC1 KCNQ4 EML1 GATM SPATA33 FAM227A CIZ1 TMED7 CDS1 FBN1
SHISA4 RELB MCM8 RGS5 NPHS1 F8A1 TENM3 IL12RB2 NOX1 ZBTB47 TANK RNF139 PCSK6 TERF2IP ADA2 RNF212B MMP14 FUT1 GAREM2 GYPE NUDT4B CLEC18C PPP2R2D CSRNP1 RAB3B
MOB3B STAT6 PPFIA3 SPSB4 POP1 PCYT2 CRYL1 FAM174A RPGRIP1L PLAC9 ANKMY1 TTLL12 CENPL CLDN11 KCTD19 ASB8 SKA1 LCA5 MMACHC C1QTNF12 ATG3 UBALD2 BMAL2 NUMA1 NDRG4
RAB40C HDX FIGNL1 ALOX15 ARFGAP1 KLF6 EFS PIDD1 USP13 RCAN1 ACSBG1 DHRS12 EXTL1 FRZB MROH8 EGLN3 SCPEP1 ZNF513 ADAM15 SRBD1 PIGS THG1L RTL10 CCM2L ACTN3
SH2D4A ANKS3 NUAK2 GTPBP1 USP21 WDR81 HS6ST2 ADCY5 SRM SPCS2 IFT57 EFCAB7 TFAP2C UCHL5 MOGS TMEM115 PIGX LGI4 ZNF880 ABHD13 TP53I13 PLPPR2 KIAA0319 AP4E1 HAUS5
PLCB2 ANKRD10 TMEM44 LOXL3 CDKL1 SRGAP2B MEGF10-DT MAP2 DENND3 FDX2 RND1 HHAT KIAA1549L KIF7 OR2H2 ZBBX ANKRD16 CSK SLC38A12 TRAIP FANCF ZMYND10 MOSPD3 SOX15 RADIL
FADS6 ZNF865 OXCT2 ZNF621 EVI5L MEX3C OR56B1 IQCJ ZNF526 EXOC3 KDM3A TOR1AIP1 KCNH1 H2AC11 ADAMTS2 STEAP1 DNAI1 MCM9 LRRC8D CCAR2 THOP1 OSBPL11 SCUBE3 CACNG5 DBF4B
CEP83 NAE1 HIP1R PLAGL2 DENND4A GRID2IP GABPB1 CIBAR1 SRRD E2F8 CDCP1 TRIM36 SPATC1 FBXO8 ACOT11 BMPR1B SULT1A1 POLN ZNF451 EPB41L4B INSIG2 FHL1 FSIP2 DFFB PKN3
ZNF66 OR52N2 MGST2 KHK STRIP2 CRTC1 RBKS ITGA2 LYSMD1 GPLD1 ATPSCKMT POMGNT2 REPS2 TCP11L2 TMEM198 WDR83 ZNF394 ABHD12 ZNF442 INTS12 GPR52 CUEDC2 AKAP8 CYBRD1 BAG6
CD58 EIF5A2 DPP9 HERC4 ZFYVE27 GSTO1 TCF7L1 SETDB2 STMN2 NEFM GRHL1 OXR1 SLC25A4 ZNF773 TAB3 PECR ARHGEF28 XK ZEB1 STAR MTARC2 TIRAP CCL25 TRAF1 MAP6D1
SYNM CCN2 INPP5E ZNF154 BAHD1 RHOG MLH3 APBB3 SARDH IFI30 GALNS PIRT CEP126 CYP19A1 UBE2D4 FURIN ECHDC2 FAM78B COQ7 HMGCL SLC16A6 HSPA14 MXD1 SETD9 FAHD2A
TRNAU1AP DGCR8 ERCC4 MPV17L SLC26A2 CNTNAP5 NAAA NEURL4 NOL10 LRRC51 PIGM PMS2 MYADM TINF2 KHDC1 LOC122455342 TMEM38B CES2 TEFM ZNF34 BCL7A CA13 SLC41A2 ZNF35 SS18L1
TTPAL ZSCAN9 C9orf40 WSCD1 IRGQ SEPHS2 LLGL1 SYNPR ALG13 ERICH1 DEPTOR CMTM4 MYLK ZNF549 SOCS3 TENT5C TIPE3 SAXO4 NUDT7 ZNF704 PPP1R36 AHNAK2 SYN2 FBXL13 CACNB3
TMEM127 TNXB INSM1 PNMA2 CDR2L CYGB NAALADL1 LOC112694756 FMO4 MRPL39 SLC51A ZNF234 PRXL2B MATK RCAN3 ZNF548 DUSP22 ABCB1 SPTBN2 GRID1 RUFY2 GABRA2 SLC25A40 B3GNT5 TTC33
CAT MAN2B2 LRSAM1 BEGAIN RCCD1 GALM LGALS1 MANEA ANGPT2 PCDHA10 ADM CEP57L1 SPC24 BUD13 ATG13 FPGS MBD6 ZNF571 POLR1D HSBP1L1 OR3A1 C1orf146 TIFA LPCAT3 SGSM2
SLC25A32 PDE12 STARD3NL MAP7D1 GLYATL2 SLC8B1 SHISAL2B RNF11 KCTD21 FMNL2 GCNT1 CPPED1 PSTK MLPH FAM53A NLGN3 HID1 PCDH7 EPHA7 DOK4 BRI3BP KIF26A MED22 SSC4D
